Organism: Homo sapiens
Source: Enrichr library Diabetes Perturbations GEO 2022
Set type: genes differentially expressed in disease samples or models against controls
Resource: https://appyters.maayanlab.cloud/#/Gene_Expression_T2D_Signatures

Up-regulated or higher (102):
CHMP4C, SIM1, CXCL13, DSCAM, MUC2, ALPI, CRYBA2, CALML4, TAT, CDA, LYPD8, APELA, APOA1, CDHR5, MUC13, ASGR1, VIL1, DZIP1L, SCN3A, FABP7, PIK3C2G, ANPEP, CHRNB1, SPP1, PRTG,
KCNK16, S100G, RBP2, PROM1, MUC6, PAPPA2, CNKSR1, TXNIP, SLC12A7, SLC28A3, SGCD, SHANK2, FABP1, IGF2BP2, HMCN1, TRDN, GC, PIGR, HAP1, HS6ST3, KRT20, PDYN, ANKS4B, ECE2, MYO15B,
RBM25, ETV1, SLC26A3, CSMD3, IGSF5, GRB10, SULT1B1, IFI44L, RBP4, SYT1, SPC25, EPS8L2, USH1C, ALS2CL, FRMD4B, TSGA10, MCTP2, GPX3, IL18, PYROXD2, DAPL1, DNAH2, APOA4, GEM, ADCK1,
GPATCH8, RASGRF2, DOCK6, STX16, PBX3, FABP2, ICAM1, NECAB2, TRPM3, SPTBN2, REG3G, NAALADL2, PRAP1, JCHAIN, LGALS2, XDH, GUCY2C, HOXD12, ANXA13, IZUMO3, SNRPC, NUP93, TMEM207, PLAC8, ST14,
TFF2, MAP3K15

Gene set: GSE26978 Wt-Vs-Gtype2 Mm Chip Islets
Study: GSE26978
